CRCGN014_HEPG2_3H:N05
Homo sapiens, Harmonizome dataset Carcinogenome Chemical Perturbation Carcinogenicity Signatures

chloroform 39.8 um perturbation at 3 h in HEPG2 (Carcinogenome)

Set type: small molecule perturbation
Association: gene-small molecule perturbation associations by differential expression of gene following small molecule perturbation
Measurement: gene expression by L1000 assay

Increased expression (44):
NOTCH1, ABCC5, CHN1, E2F2, CXCL2, UBE2A, PMM2, PRR15L, ANO1, CLPX, ATP11B, ETS1, SFTPB, HYOU1, PFKL, SHB, KAT6A, FCHO1, MKNK1, CCNF, JCAD, KIF14, GPER1, GNA15, REG1B,
HAT1, LOC102724594, CLDN5, LPAR2, KDR, CD40, DIPK1A, PECAM1, LALBA, MFNG, REG3A, RASL10A, PCDH12, SPI1, LRP6, CYRIA, PRCC, MMRN1, REG1A

Decreased expression (20):
- CCNB2 (cyclin B2)
- ZNF586 (zinc finger protein 586)
- LDHD (lactate dehydrogenase D)
- PECR (peroxisomal trans-2-enoyl-CoA reductase)
- TXNDC9 (thioredoxin domain containing 9)
- IARS2 (isoleucyl-tRNA synthetase 2, mitochondrial)
- ITGAE (integrin subunit alpha E)
- MAPK13 (mitogen-activated protein kinase 13)
- OXA1L (OXA1L mitochondrial inner membrane insertase)
- YTHDF1 (YTH N6-methyladenosine RNA binding protein F1)
- HMG20B (high mobility group 20B)
- SLC7A5 (solute carrier family 7 member 5)
- P2RX5 (purinergic receptor P2X 5)
- SCCPDH (saccharopine dehydrogenase (putative))
- ZMIZ1 (zinc finger MIZ-type containing 1)
- TBC1D31 (TBC1 domain family member 31)
- WDR7 (WD repeat domain 7)
- PPIP5K1 (diphosphoinositol pentakisphosphate kinase 1)
- WASHC4 (WASH complex subunit 4)
- CD58 (CD58 molecule)
